Organism: Homo sapiens
Source: Enrichr library LINCS L1000 Chem Pert
Set type: genes differentially expressed after treatment with a drug or compound
Resource: https://clue.io/

Up-regulated or higher (132):
ATXN10, CNKSR1, CCHCR1, GTF2F1, PLS1, EP300, OR2B2, CASP1, CAPG, C11orf71, AKR1C2, CAV2, CAPN10, AFAP1, ADCY9, ABR, CFH, EZH1, FOXRED2, PKP3, PRCP, DNMT3L, ADH5, APEH, JPT2,
IGHM, MAIP1, LOXL1, GRIN1, BAX, GOSR1, CDHR1, CALM3, ATP2B1, GTSE1, DCAF10, EPN2, CMAS, CACNA1D, ITGA8, VWA7, EHD1, CNTN1, PAX4, CASP6, GFI1, CCDC106, MVB12B, SDHAF3, CT62,
CORIN, MPIG6B, PRKAG2, PCLAF, CCNA2, LAP3, CDC25B, ARHGEF3, DSG2, DICER1, VEGFA, DAG1, HLF, CCDC144A, ASRGL1, PUDP, NAXD, CREB1, FOXF1, ATP5F1D, UBE2C, HNF4G, FTSJ1, ERLIN1, ERAP1,
CHEK1, BCR, SLC27A3, SMC1A, JUN, CEP72, CXCL11, ACP2, MAP3K7, NOSIP, POLD4, FSCN1, AHNAK, APOE, CACYBP, HSPH1, AP2S1, ETV2, NPC1, ANKRD12, ALMS1, ADCYAP1, ESR1, ANP32A, OAT,
ATP11B, ACAP1, CPD, TRAPPC3, HDC, CZIB, MELK, DSE, COL1A1, CALU, FOXC2, CCL25, ENDOU, RPA2, EDEM3, ZNF586, RAP1GAP, DPM2, ACP1, VAV3, HNRNPAB, CHRNA9, HSD17B11, CCR9, CEBPD,
ATP1A1, UBQLN2, AKR1B1, CXCL10, CAV3, C5, CRYGB

Down-regulated or lower (92):
- COX5B (cytochrome c oxidase subunit 5B)
- IKBKE (inhibitor of nuclear factor kappa B kinase subunit epsilon)
- ANKHD1 (ankyrin repeat and KH domain containing 1)
- IL1R1 (interleukin 1 receptor type 1)
- AMD1 (adenosylmethionine decarboxylase 1)
- BCL6 (BCL6 transcription repressor)
- ZSCAN18 (zinc finger and SCAN domain containing 18)
- HLA-DMA (major histocompatibility complex, class II, DM alpha)
- BCAR3 (BCAR3 adaptor protein, NSP family member)
- JMJD6 (jumonji domain containing 6, arginine demethylase and lysine hydroxylase)
- PRKACA (protein kinase cAMP-activated catalytic subunit alpha)
- ADGRE3 (adhesion G protein-coupled receptor E3)
- GPX7 (glutathione peroxidase 7)
- LINC01565 (long independently transcribed non-coding RNA 1565)
- COA1 (cytochrome c oxidase assembly factor 1)
- DTNB (dystrobrevin beta)
- SACK1E (scaffolding CK1 anchoring protein E)
- DAXX (death domain associated protein)
- C2CD2 (C2 calcium dependent domain containing 2)
- FXYD3 (FXYD domain containing ion transport regulator 3)
- ACTB (actin beta)
- MYL9 (myosin light chain 9)
- ADAM5 (ADAM metallopeptidase domain 5 (pseudogene))
- DUSP3 (dual specificity phosphatase 3)
- COX6A1 (cytochrome c oxidase subunit 6A1)
- CDKL5 (cyclin dependent kinase like 5)
- GABRG2 (gamma-aminobutyric acid type A receptor subunit gamma2)
- KIFBP (kinesin family binding protein)
- KNOP1 (lysine rich nucleolar protein 1)
- GFI1B (growth factor independent 1B transcriptional repressor)
- CASK (calcium/calmodulin dependent serine protein kinase)
- COL5A1 (collagen type V alpha 1 chain)
- FOLH1 (folate hydrolase 1)
- GTF2A1 (general transcription factor IIA subunit 1)
- HPGDS (hematopoietic prostaglandin D synthase)
- TGFBR2 (transforming growth factor beta receptor 2)
- BABAM2 (BRISC and BRCA1 A complex member 2)
- CYP2D6 (cytochrome P450 family 2 subfamily D member 6 (gene/pseudogene))
- GUCA2B (guanylate cyclase activator 2B)
- APC2 (APC regulator of Wnt signaling pathway 2)
- DBN1 (drebrin 1)
- CRK (CRK proto-oncogene, adaptor protein)
- FGFR2 (fibroblast growth factor receptor 2)
- ANKRD36BP2 (ankyrin repeat domain 36B pseudogene 2)
- KDELR2 (KDEL endoplasmic reticulum protein retention receptor 2)
- STAT5B (signal transducer and activator of transcription 5B)
- COL4A6 (collagen type IV alpha 6 chain)
- EED (embryonic ectoderm development)
- LAGE3 (L antigen family member 3)
- ASB1 (ankyrin repeat and SOCS box containing 1)
- PTPRC (protein tyrosine phosphatase receptor type C)
- CDC16 (cell division cycle 16)
- ACTR5 (actin related protein 5)
- DYRK1B (dual specificity tyrosine phosphorylation regulated kinase 1B)
- OXCT1 (3-oxoacid CoA-transferase 1)
- ARL1 (ARF like GTPase 1)
- CLN3 (CLN3 lysosomal/endosomal transmembrane protein, battenin)
- ANKLE2 (ankyrin repeat and LEM domain containing 2)
- FERMT2 (FERM domain containing kindlin 2)
- H2AC6 (H2A clustered histone 6)
- PTK2 (protein tyrosine kinase 2)
- ZSCAN2 (zinc finger and SCAN domain containing 2)
- CENPA (centromere protein A)
- CR2 (complement C3d receptor 2)
- SEC63 (SEC63 protein translocation regulator)
- NRSN2 (neurensin 2)
- HUWE1 (HECT, UBA and WWE domain containing E3 ubiquitin protein ligase 1)
- CNIH1 (cornichon family member 1)
- CRYBB1 (crystallin beta B1)
- PSME2 (proteasome activator subunit 2)
- GUCY1A2 (guanylate cyclase 1 soluble subunit alpha 2)
- ATP8B4 (ATPase phospholipid transporting 8B4 (putative))
- HUS1 (HUS1 checkpoint clamp component)
- ATRX (ATRX chromatin remodeler)
- ADAM3A (ADAM metallopeptidase domain 3A (pseudogene))
- ATP5MJ (ATP synthase membrane subunit j)
- DEGS1 (delta 4-desaturase, sphingolipid 1)
- APAF1 (apoptotic peptidase activating factor 1)
- ADCY1 (adenylate cyclase 1)
- H2AC8 (H2A clustered histone 8)
- EGFR (epidermal growth factor receptor)
- CNOT4 (CCR4-NOT transcription complex subunit 4)
- CETP (cholesteryl ester transfer protein)
- FUBP1 (far upstream element binding protein 1)
- AMH (anti-Mullerian hormone)
- ZC2HC1C (zinc finger C2HC-type containing 1C)
- RPL39L (ribosomal protein L39 like)
- DPY19L2P2 (DPY19L2 pseudogene 2)
- TIMM17B (translocase of inner mitochondrial membrane 17B)
- CES3 (carboxylesterase 3)
- H2AC4 (H2A clustered histone 4)
- GML (glycosylphosphatidylinositol anchored molecule like)

Gene list: CPC008 PC3 24H-cvf-csc-7 brd-a32595718-10.0
